A-CA-04-2009(H1N1)_4day-RIPK3KO_None_GSE51526
Homo sapiens, Harmonizome dataset GEO Signatures of Differentially Expressed Genes for Viral Infections

Study: GSE51526
Link: http://www.ncbi.nlm.nih.gov/geo/query/acc.cgi?acc=GSE51526
Set type: virus perturbation
Association: gene-virus associations by differential expression of gene following viral infection
Measurement: gene expression by microarray

Increased expression (300):
ZNF175 FBRS DENND1B VPS4A RRAGC ATXN10 RNF14 DPP9 SYNPO HSDL1 TBCCD1 COX15 PDIA5 BPNT2 MTOR BLVRB SCYL3 INTU LENG1 PIGC PTPMT1 YWHAE ZDHHC9 TAF9 SRD5A3
RPAP3 SPRY4 TTI1 ATMIN TMPRSS4 UCKL1 DHX9 FGF14 DUSP16 PNRC2 HELQ INTS3 CDC23 SLC25A44 SLC4A1AP STXBP3 TYW5 ELP1 SLC35D4 EIF4A1 IFNGR1 RCHY1 ZNF729 CAMK2G MRPS35
UBE2R2 MTRR ELMOD2 ZNF43 FUBP1 UBXN4 MMRN1 SLC35F5 ZNF18 DCAF7 ZNF14 CASP2 ADRM1 BRD1 ZNF563 FGF11 LARP4 UBE2D2 SIVA1 IMPDH1 SMU1 DERL2 KPNB1 DUS1L MBIP
ENDOD1 LZTFL1 MDGA1 PRPF18 TDG NOP56 GPATCH1 IKBIP MARCHF6 ZNF700 MRPS24 UBL4A PIP4P1 NECAP1 MET TAF13 SET METTL2A CYFIP1 FIS1 DRAP1 PITPNA CHRM1 TMA7 AQP1
GOLIM4 ADH1C ACTN4 ATP6V0A1 ZNF442 GOLGA1 CPPED1 BICDL1 SERBP1 HBS1L PPP3R1 STK24 EIF3M DNAAF2 MRPS18C TRA2B CTDSP2 STAMBP ZNF778 CHST12 PIP5K1A ANO8 JRKL NAGPA UFD1
STXBP1 FSTL5 PIAS2 ADGRA3 SEPSECS STK11 RAB35 DYNLT3 VIRMA SEC61A1 PPHLN1 RBMX SEC31A CHIC2 REEP3 RNF130 RASSF8 TTC8 SPATA13 SNX1 PRKAR1A PPP1CA SNU13 MED24 TM6SF2
DHPS ZNF280C CEP68 HYCC2 MZT1 DDB1 PLEKHA4 FKBP11 STOM ATP6V1D ARL5B HSF2BP SH3BP5L SFR1 STX17 TRIT1 PACS1 E2F6 B4GALT2 RASSF1 KIFBP WDPCP MKX RIC8A LMTK2
PJA2 AHCYL1 ATP6V1B2 ZNF438 RSU1 DHRS1 FASTKD4 DHX35 RIT1 GNL3L TSG101 HPCA PKM WNK1 OXR1 PGS1 AP1G2 HAX1 PDE12 GYPC PABPN1 ST3GAL6 SRP14 PDCL3 ALOX12B
TUT4 FAM20B ANKRD33 TLK1 FAM135A CD151 ZIC4 ACER2 LIMD1 SGCB DLX5 SEMA4C MAF DGCR2 FGF23 ATG10 CELSR3 DCTN3 OSR2 PDF CEBPG CITED1 RAP1GAP2 TAF3 PAIP2
ATOH7 MDM4 UBE2J2 RBMS1 PSPH ELP3 EXTL3 SPRYD4 SEMA4D PELI1 FNTA RAB10 MTMR2 GPR173 SENP6 HSPA13 MTFMT TRMT2B SAMHD1 WIPF1 PRMT3 USP22 ABHD15 TIA1 TAF1D
GPKOW C9orf50 BOD1L1 GART KRTCAP2 DNAJC8 AFF1 CDK13 INPP1 DDN ZBTB42 TP53 RMND5A SAR1A NSMCE4A UNC50 FCHO2 NUB1 SHKBP1 DDX39B CHMP3 MED17 PSMG1 GARRE1 SPATA25
WDR44 EPS15L1 FANCA HECTD1 PALLD TMEM150C NUCLEOLIN C19orf12 ZNF676 MRPS33 C1orf53 OLR1 LTBR RNF44 TXN KBTBD2 WDR90 ARAF CHD4 PPP1R8 AIRIM KANK1 TEP1 MRPS25 ZNF830

Decreased expression (300):
ABCC1, HAUS5, ASNS, RPL27A, PYGO2, RPS19, PAQR4, DLST, CARD19, NDUFB7, POMT1, SNX15, CHCHD5, ZKSCAN3, ATP6V1E1, FAF2, KCTD6, RIPK3, IL34, MRPL43, XRCC5, RENBP, NCDN, EIF5, CIAO3,
DNAJC5, RPL22, ZFP64, DYNLRB1, SLC61A1, GPRC5B, METTL3, RGN, TIMM13, ENPP5, MED14, NFYC, UPF1, SON, AP3B1, DOLPP1, CARD11, ZNF691, MRPL36, SOX18, OXA1L, INTS5, ZCCHC17, MRPL10, BTBD2,
DHX16, PPP2R5D, MTX1, EIF2B5, SCAP, CTDP1, NENF, SEPTIN9, SCFD2, SHANK2, SUGT1, SC5D, SNIP1, RASL10A, DEK, PRKACA, PARK7, PCNP, RSPH3, CD8B, SLC35B4, FBXO36, TOR1A, ZNF598, TOMM20,
CTF1, TINAG, ICAM2, VHL, PHTF1, VPS37B, GTF3C5, PADI4, RPS8, CCDC51, ROCK2, SULF2, AGPS, RAB3GAP2, CUTA, GIN1, FBXL8, ZHX1, ISCU, LRWD1, RPS10, NHEJ1, CIAPIN1, UBA5, TRMT112,
STYXL1, PAK2, CLCN4, SLMAP, ZFPM1, PLA2G4B, EFEMP1, MPND, TRIM35, RAD1, CISD3, CRIP1, CSNK1G2, FPGS, GEMIN7, SCAMP3, ACIN1, ILRUN, UQCR10, STK10, YTHDC1, LYL1, EXT2, TSEN34, EIF3G,
CCDC77, FBXO8, MED27, RBM10, LIPT1, NEMF, BMP3, DGLUCY, VCL, GOLPH3L, APBA3, RNF5, TMEM141, USP10, FAABTP, STRA13, MED12, ZFPL1, INTS9, LNX1, KIAA0930, GANC, IFITM5, RSBN1, APEX1,
ZBTB5, CREBZF, CLP1, CATSPER3, ABHD11, MRGPRF, EIF3H, PAK1IP1, CTR9, PDCD2L, TMEM63A, USP9X, SHTN1, TRMT11, SMC1A, INTS4, PTGES2, ANKRD10, NRP2, MRPS26, LBR, LMNA, AMOTL1, DNAJC30, POLR2L,
MYO19, SARS1, SLC25A46, RNASEH2C, ARHGAP45, BSG, FAAP100, LLGL1, GPRC5C, COL16A1, S100A1, ZNF384, ORC4, MON1A, TADA3, TIMM17B, FXR1, LIMA1, FSIP1, GAMT, PPIA, CYLD, NDUFA7, CNOT3, COX19,
PPAT, MIPEP, BBC3, SNRPB, GEMIN4, AMIGO1, PLCB3, NUDT14, GMIP, SAXO6, ALG11, CTDNEP1, CTC1, C15orf61, COQ6, CHMP7, ZC3H7A, VWA1, GFUS, TMEM9B, PCOLCE, SIX5, CDK8, SIRT2, BET1L,
TXNRD2, FADS1, PRUNE1, GTF2I, RGL3, BRD9, KDM1A, XPO4, NDUFAF1, COMT, RPAIN, HIRIP3, COMMD4, TK2, GLUD1, SEMA6D, TCOF1, SEC24C, EEF1AKMT1, CDK17, NFATC1, GPS1, IDE, H2AJ, DDX1,
GBF1, IGBP1, OSGEP, RPP21, NR2F6, GZMA, FAM117A, OAZ1, CCDC124, TELO2, TIMM10, SUV39H1, NUDT11, FAM114A2, CUL5, PDRG1, POLR2J, BKGD, TRAPPC8, NPHP4, MLST8, ZDHHC7, PPM1E, ZNF526, MSH3,
DNPEP, MOCS3, SHMT1, ORAI3, STX7, CACTIN, TRIAP1, SNAPIN, MRPL58, SIAH2, DTNBP1, RHBDD3, NDN, TRAPPC6A, BNC2, PPP2R5B, AJAP1, MEN1, MFAP1, NPEPL1, TLCD1, CD248, SPAG1, TMEM121, HAPSTR1
